Gene set: IPPK
Species: Homo sapiens
Database: Harmonizome dataset LINCS L1000 CMAP CRISPR Knockout Consensus Signatures
Description: inositol 1,3,4,5,6-pentakisphosphate 2-kinase. The protein encoded by this gene is a kinase that phosphorylates position 2 of inositol-1,3,4,5,6-pentakisphosphate to form inositol-1,2,3,4,5,6-hexakisphosphate (InsP6). InsP6 has a variety of functions, including stimulation of DNA repair, endocytosis, and mRNA export. [provided by RefSeq, Nov 2010] (NCBI Entrez Gene Database, 64768)
Link: https://ncbi.nlm.nih.gov/gene/64768
Set type: gene perturbation
Association: gene-gene associations by differential expression of gene A following perturbation of gene B
Measurement: gene expression by L1000 assay

Increased expression (250):
MAP7, PCNA, TXNDC9, TGFBI, DACH1, TOX3, MNAT1, BIRC2, CEMIP, SERPINI1, HSPA6, INHBA, BPHL, LYZ, GNG11, PDGFC, NEFH, GREM1, H2AC6, NPEPL1, NEU1, CCNG2, S100P, SLC44A4, TRPS1,
MSMB, PXDC1, CXCL14, TFF1, DEGS1, SMPDL3A, NPIPB3, RIN2, HSPA1A, DNAJC15, GRIA2, COXFA4, ECM1, QPCT, MCAM, FNBP1L, ANPEP, CCN2, EPCAM, AMACR, AGTR1, NDUFB1, OSBPL10, PTK2, SLC25A46,
MFAP3L, SMAD7, THBS1, DCK, ATP8B1, PCLAF, SNRPG, KLHL9, COMP, MAF, RAB32, RAP2A, LACTB2, BASP1, CKS2, TYMS, TM4SF1, PSMA6, BCAS1, NAT1, ACP5, DNAJA1, PSMB8, CPB1, SRC,
AHR, LSM5, VEGFA, RDH11, CDH1, ACAA2, SUGCT, PDE10A, SDS, DNAJB1, PXMP2, AHNAK2, TBX3, GSTZ1, AMIGO2, PCP4, CST1, LGALS2, DNAJC12, VAMP8, KCNE4, FIS1, CLDN3, PAK1, CHGB,
C1D, IFRD2, NUSAP1, ATP5F1E, DPM1, GALNT3, SLC22A4, GLRX, PLCB4, EVI2A, PAK1IP1, PCK1, CEACAM5, MMP11, GLRB, RGCC, CANT1, CPA3, UQCRQ, ATP5MJ, HSD17B7, KLK6, AZGP1, SPINK4, ZNF721,
LONP2, SLC14A1, TBC1D31, RGS1, GALNT6, TMEM158, SIX1, ISG15, SNAP25, CYTIP, FILIP1L, TAP1, NARF, RPS27L, CALB1, GTF2B, ANKRD28, EPB41L3, TUBB2A, KRT20, DYNLL1, RLN2, SLC30A1, LGALS1, COX7A2,
RELB, TRAPPC3, C2CD5, PHACTR2, CLIC3, CYTL1, HSPA8, SPINT2, NUBPL, SLC12A2, HSPH1, AAMDC, NR2C1, CDKN1A, ALDH2, GUCY1A1, TSPAN1, LY86, ZBTB20, TAC1, CYP39A1, NR1D2, H2AC8, TFPI2, RAPGEF4,
NFU1, GABARAPL1, ATG3, ABAT, MMP10, CMC2, S100A4, SAR1B, PERP, DKK3, MAP2K1, RAB40B, TMEM14B, RND1, MYL6B, PSD3, ADCY1, ITGAV, MRPL33, RNF128, MPC2, RIT1, MYCL, PIN1, HEXB,
CD86, TRAPPC13, PMEPA1, PHLDA1, CGA, SMAD6, PPM1H, H2BC5, MARCKSL1, EAPP, DPP4, DSP, SERPINB5, CARD10, KANK1, LYPD1, PDZK1, RCBTB2, HMGCS2, MAPKAPK5, TSPYL4, PLGRKT, ESR1, ADM, SNAI2,
NARS2, KCND2, AMZ2, SOX9, CLN5, DMAC2L, DNAJB14, ETNPPL, REEP5, SALL1, GLYAT, PFDN4, ZNF91, GATA6, MAST4, EMX2, POLG2, EEF1E1, MSANTD2, ADIRF, PRP4K, MMP1, ITGB1BP1, PRUNE2, XIC

Decreased expression (249):
IGFBP2, NIBAN1, KRT19, GPX3, HSD17B11, CAV1, SLPI, MAGEA3, GPC3, C4BPA, EIF5A, GLUL, CHI3L1, CHRDL1, FMO2, CFH, EMP3, MEIS2, VTCN1, RNASE1, ATP1A1, ITM2A, PLTP, ARID4A, VSIG4,
MSX1, AKAP12, AREG, TMEM164, MXI1, EHBP1, ARHGEF6, COPS7A, FGG, CYP4B1, C1R, SYNE3, C7, GIMAP5, ANXA1, ORM1, NOTCH2, KYNU, CSDE1, AKR1B10, IGSF3, AHNAK, GAL, CTNNAL1, MAOB,
MT1E, RARRES1, KIF1B, CSF2RB, RTN3, APOD, DNAJA3, CP, AK4, ALB, CAB39, RAD23B, CD163, GABRP, PRKD3, FCGBP, SFTPD, NETO2, IGF2BP3, C1S, DHRS3, TSPYL5, ADH1B, LINC00623, SRPX,
DMD, WASF2, DNMBP, MFAP4, DHDDS, SLC7A1, MDFIC, PRPF8, FABP4, CD58, SLIT2, CANX, RPS4Y1, SHCBP1, TNS1, CTSG, DPYD, GFPT2, IGFBP4, CCP110, RNF130, GAS1, IQGAP2, CDC42, NR2F1,
NRN1, MALL, RPIA, CLCA4, SFRP1, ZFP36L2, DDR2, NUPR1, TFPI, C14orf132, BLTP2, ARHGAP32, CSRP1, GANAB, SPARCL1, CKAP4, FTH1, NES, LHFPL6, STIL, CD302, LTF, PEG10, CASP10, FOLR1,
CDC42SE1, EMP2, PITX3, PIP4K2A, PRPH, REEP1, EEF1A2, MT2A, ATP2B4, TSPAN7, NCKAP1L, ENO2, RRAS2, AMMECR1, CREB3L2, MTMR1, TOR1A, CILP, NFIC, PPL, INSR, ARHGAP19, PRKCB, FLOT2, GOLM1,
TMT1A, PARP4, NUP133, NUCKS1, EGFL6, PDZD8, FAM171A1, PRDX6, ADCY7, PGD, RXRA, GYPC, SFTPC, CADM1, RDX, TRIB3, DLK1, DEFA4, RGL1, SERPING1, ZEB1, MT1G, GATD3, ABCA8, COL14A1,
CADPS2, GATAD2A, KPNA6, G3BP1, NCAM1, GALNT12, SHOX2, DPAGT1, CDK5RAP2, GAS7, C1QB, CLDN8, PBX1, SH3BGRL, TFAP2C, ADAM19, GSTM3, NOTCH3, LAMA4, ETV5, KDM1A, BNC2, NINJ1, TCN1, SFRP4,
CRP, CAPNS1, GNAQ, HUWE1, KRT7, HSD17B2, ESYT1, FGA, S100A9, GIMAP4, HOXB7, CYFIP1, ITGA5, SYNE2, CCNB1, EPB41L4B, CRABP1, PTGER4, PRPF4, TNPO1, CES1, PIM2, RIMS3, HAUS5, ACSL4,
ELP1, ARHGEF18, UAP1, BEX1, MYBPC1, MAGEA12, FGFBP1, CNOT9, MT1X, DENND2B, CSRP3, FNBP1, GOLPH3L, NCAPG, C1QA, LOC283683, ARHGAP15, LRP1, ALDH3B2, SERPINA3, HNRNPA0, KANK2, SLC35G2, ITIH2
